Organism: Homo sapiens
Source: LncRNA2Target, expression changes after lncRNA knockdown or overexpression

Genes that go up (3):
- MORF4L1P4 (mortality factor 4 like 1 pseudogene 4)
- POU3F4 (POU class 3 homeobox 4)
- RPL23AP65 (ribosomal protein L23a pseudogene 65)

Genes that go down (12):
- RN7SL255P (RNA, 7SL, cytoplasmic 255, pseudogene)
- PRRX2-AS1 (PRRX2 antisense RNA 1)
- PRSS33 (serine protease 33)
- LINC00871 (long independently transcribed non-coding RNA 871)
- CHEK2 (checkpoint kinase 2)
- MIX23P2 (MIX23 pseudogene 2)
- TDRD15 (tudor domain containing 15)
- TKTL1 (transketolase like 1)
- BRD7P4 (bromodomain containing 7 pseudogene 4)
- PANX3 (pannexin 3)
- MTND5P14 (MT-ND5 pseudogene 14)
- LINC01779 (long independently transcribed non-coding RNA 1779)

Experiment: PANCR experiment 250
